Perturbed factor: PBX1 (DataSet_03_209)
Organism: Homo sapiens
Source: KnockTF
Method: differential expression after knockdown or knockout of a transcription factor or cofactor; direction is not given

Most changed genes, in the source's order (500):
H19, CALCR, ENPP5, PABPC4L, TIMP3, PBX1, REEP5, ELAPOR1, PROS1, GDF15, PSCA, HINT1, TXNIP, RASD1, FXYD4, SOX3, TUBB3, MGP, STK4, RRM2, EPAS1, POLR3GL, ERP27, CTDSP2, CEP55,
TK1, TMT1A, CORO1A, LGALS1, INHBB, ANXA5, LYRM7, SULF1, PDCL3, S1PR3, HJURP, TFDP1, SLC24A3, PHLDA2, IFI44, TOP2A, ID2, STK38, ARL2BP, IGFBP5, CDCA8, IFI44L, GPRC5A, UPK1A, CDCA5,
TBC1D9, TMEM144, EIF2S1, KIFC1, ACTG2, CRY2, PKM, IER3, AKR1B10, TUBB6, HPDL, TYMS, RAB40B, IGFBP3, AGR3, RAMP3, DNAJC12, SNORA61, ASF1B, TLE6, GFRA3, AOX1, RGS16, CCNA2, PRC1,
PRSS22, TPX2, EPHA2, IL27RA, LOC93622, CD164, GPR68, NCAPG2, IFIH1, TUBB4B, SLC2A12, ACTA2, GPSM2, GLDN, CLIP4, F2RL1, BST2, CYP2J2, H2BC11, TMEM26, GCA, EDEM1, ATAD2, TMEM135, OPN3,
SEMA3C, TESC, TCEA3, SPACA6, KRT18, ACSS1, ARF3, PDLIM1, MT1X, PRCP, PNRC2, ZFP36L1, ADAMTS19, RCN1, CAT, CNEP1R1, GPR160, PCP4, PKMYT1, CDH11, SCUBE2, MEX3C, ARPC1B, TGFBI, QPRT,
FAR2, ZNF91, PHF21A, KLHL24, HES6, PIK3IP1, IFIT1, SLITRK4, GFRA1, STRADB, MELK, CDT1, DDX21, DIS3L, VPS36, DUSP5, FAM107B, SYNJ2BP, HS3ST3A1, ZFHX3, ACAT1, FZD6, RPL14, ETFA, RHOBTB3,
DOK7, CDC20, COX20, RNASEH2B, GPER1, S100A14, ILDR1, VAT1L, KBTBD11, TPBG, UBE2L6, SLC29A3, TUBB7P, MX1, ASCL1, UBE2T, MGLL, PTMA, RIDA, CDCA2, HES4, GATM, IGFLR1, CGN, ANLN,
PDS5A, STC2, MAFB, FEN1, NYNRIN, EDN1, CA11, WSB2, ESR1, STRA6, PLK4, UBE2C, TPP1, LANCL1, GALNT4, DLGAP5, SAMD9, SOX2, HERC6, MAT2B, NICN1, SEL1L3, FLJ43681, AURKA, SUSD2,
CMBL, FAM133A, TGFB3, B4GALT5, UNC13D, E2F2, LMNB1, ZNF181, CENPM, SNHG9, PBK, FSTL3, PZP, DNAJB9, CLCF1, MIF4GD, TYRP1, PGR, ZMPSTE24, H2AX, CMYA5, CDCA3, VTCN1, ZNF280D, MIR1228,
MBOAT7, SPINT2, ARL14, LMNB2, ZNF25, WASF3, GPR137B, H3C8, KRT8, WWC3, BCL2L12, SLC66A3, H4C3, RABEP1, RAD54L, PUSL1, PDCD4, SGK3, DCUN1D3, FAM117B, CREB3L4, RAB11FIP2, PHGDH, TUBA1A, CDK2,
MAOA, ACER2, CHMP4C, KRT10, RPL23, NUSAP1, PIK3R3, MIR586, PPDPF, IPPK, UBP1, HSD17B14, PGAP3, WBP1, FAM162A, L1CAM, KCNN4, SERPINB5, ANKRD50, SPIN1, ZNF425, BNIPL, CRKL, LRP8, PARP14,
LRP10, GAPDH, SACK1H, LGALS3, CENPT, CCNG1, PARP9, LYSMD2, MVD, SBDS, MCM2, CAV1, SH3BGRL2, TAGLN, SGO1, AURKB, KCNJ13, EPB41L4A-AS1, ALDH5A1, CRISPLD2, UHRF1, ADGRV1, S100A16, ALDH1A3, ACOX2,
MATN3, EIF2AK2, LY6E, CDKN3, MCM10, ARMCX2, CASK, BIRC5, HAUS8, CHFR, IGSF5, DNLZ, LSM6, TAX1BP3, KRT81, SPOPL, IRF3, RNASEH2A, PHF19, ZNF529, TACC3, EPDR1, DUSP2, KIF4A, HOMER3,
CENPL, U2SURP, KCNJ8, CAMTA1, LRWD1, SLC35F5, HMCN1, LRRC26, FRAT2, TAP1, GINS2, YWHAH, SNORA10, HOXC8, CENPA, ZYX, ARHGEF10, ULBP2, RFC4, SIX4, CNOT3, KIF2C, HEY2, RSPH3, TNFRSF11B,
FIGNL1, RAB32, CKAP2L, PON2, MYL6B, ACAD11, ETS2, MCM5, ZNF594, MTMR12, ARF4, DIAPH1, TGFBRAP1, ME1, RACGAP1, SLC39A8, TMEM87B, CENPK, PAPSS2, B3GALNT1, GFPT1, SMARCE1, ZNF260, CBLN3, JUNB,
CCNC, SLC35E3, MT2A, CAP1, CGNL1, RAB13, CAV2, UHMK1, PDE6D, LMNA, HNRNPAB, PKIA, MESP1, MRPS5, ARMCX1, CTSO, KIF22, TAGLN2, RAN, PCED1A, CRISP3, STIP1, UGT1A6, ARID3A, DUSP14,
KLK11, DDX60, BAG1, LYPLAL1, ARMCX5, ZIC2, VAMP3, SNHG6, LIMCH1, CCNE2, FBXW4, GPX8, BLTP3A, SHROOM3, PCDHB4, VASP, MCM4, AMD1, FKBP1A, SDCBP, ECHDC3, KIF20A, SMAD3, IFI35, SPATA20,
SNRPA1, SLC39A10, BUB1, DEF6, IFT74, PLXDC2, HIPK2, TMEM184C, H2BC21, ETFRF1, ACP3, PDCL, SACK1D, RAB30, ACSL1, SEMA5A, MCM3, RECQL4, ST8SIA4, GPRASP3, RBM42, CTXN1, GNPDA1, HOXB7, DNAJB1,
HERC5, MEX3D, HMGB3, OFD1, IFIT2, RRAS2, PSMA4, KIF14, PTPN4, PRSS35, ZNF358, HSD17B8, PFKM, NDUFC1, GPX2, PLEKHG4, PPP1CC, CENPE, EFCAB14, KLF13, TUBD1, LAPTM4A, ZFAND1, RAB33B, EBP,
COL4A5, PLEKHH1, CANT1, CTNNBL1, IFITM1, SFN, GBP2, HLA-DRA, NSMAF, ATP6V1B1, PLA2G12A, ANKLE2, HLA-DRB5, DNAJB6, SBF1, UBALD1, GABBR2, CLIC3, OPTN, ALDH3A1, DYNC2I2, NDUFAF2, MBLAC2, TMEM150C, PCDHB8
